Gene set: Ropivacaine (hydrochloride monohydrate)_SW1417
Species: Homo sapiens
Database: Harmonizome dataset Tahoe Therapeutics Tahoe 100M Perturbation Atlas
Description: Ropivacaine (hydrochloride monohydrate) perturbation in SW1417 cell line (Tahoe Therapeutics)
Set type: drug perturbation
Association: gene-drug perturbation associations by differential expression of gene following drug perturbation
Measurement: gene expression by RNA-seq

Increased expression (100):
- UBC (ubiquitin C)
- RPS27A (ribosomal protein S27a)
- TMSB10 (thymosin beta 10)
- IFRD1 (interferon related developmental regulator 1)
- VCL (vinculin)
- EEF2 (eukaryotic translation elongation factor 2)
- PPP1R15A (protein phosphatase 1 regulatory subunit 15A)
- ABTB2 (ankyrin repeat and BTB domain containing 2)
- RPS3 (ribosomal protein S3)
- HSP90B1 (heat shock protein 90 beta family member 1)
- DNAJC5 (DnaJ heat shock protein family (Hsp40) member C5)
- HSPA9 (heat shock protein family A (Hsp70) member 9)
- APLP2 (amyloid beta precursor like protein 2)
- PTPRN2 (protein tyrosine phosphatase receptor type N2)
- SAMD4A (sterile alpha motif domain containing 4A)
- CALU (calumenin)
- RPL37A (ribosomal protein L37a)
- CEMIP2 (cell migration inducing hyaluronidase 2)
- PCBP2 (poly(rC) binding protein 2)
- AHNAK (AHNAK nucleoprotein)
- HSP90AB1 (heat shock protein 90 alpha family class B member 1)
- INTS6 (integrator complex subunit 6)
- EZR (ezrin)
- EIF4A2 (eukaryotic translation initiation factor 4A2)
- CTNNA1 (catenin alpha 1)
- SMAD3 (SMAD family member 3)
- MYO1E (myosin IE)
- SET (SET nuclear proto-oncogene)
- NEBL (nebulette)
- ZSWIM6 (zinc finger SWIM-type containing 6)
- RPS12 (ribosomal protein S12)
- AMOTL2 (angiomotin like 2)
- UBR5 (ubiquitin protein ligase E3 component n-recognin 5)
- OSBPL10 (oxysterol binding protein like 10)
- JUN (Jun proto-oncogene, AP-1 transcription factor subunit)
- FAM107B (family with sequence similarity 107 member B)
- GFPT1 (glutamine--fructose-6-phosphate transaminase 1)
- NPM1 (nucleophosmin 1)
- RAB7A (RAB7A, member RAS oncogene family)
- YAP1 (Yes1 associated transcriptional regulator)
- EXT1 (exostosin glycosyltransferase 1)
- SFPQ (splicing factor proline and glutamine rich)
- ACTG1 (actin gamma 1)
- POLR2A (RNA polymerase II subunit A)
- CDK13 (cyclin dependent kinase 13)
- ANKHD1 (ankyrin repeat and KH domain containing 1)
- CANX (calnexin)
- CTNND1 (catenin delta 1)
- CSNK1A1 (casein kinase 1 alpha 1)
- AKAP9 (A-kinase anchoring protein 9)
- SMURF2 (SMAD specific E3 ubiquitin protein ligase 2)
- TOP1 (DNA topoisomerase I)
- FNDC3B (fibronectin type III domain containing 3B)
- NCEH1 (neutral cholesterol ester hydrolase 1)
- RABGEF1 (RAB guanine nucleotide exchange factor 1)
- HSPA8 (heat shock protein family A (Hsp70) member 8)
- ACTN4 (actinin alpha 4)
- CUL3 (cullin 3)
- PTK2 (protein tyrosine kinase 2)
- TUFT1 (tuftelin 1)
- CALR (calreticulin)
- ARIH1 (ariadne RBR E3 ubiquitin protein ligase 1)
- PDIA4 (protein disulfide isomerase family A member 4)
- ZFC3H1 (zinc finger C3H1-type containing)
- TTC3 (tetratricopeptide repeat domain 3)
- USP34 (ubiquitin specific peptidase 34)
- ARHGAP26 (Rho GTPase activating protein 26)
- FBXO11 (F-box protein 11)
- SIK3 (SIK family kinase 3)
- CCNY (cyclin Y)
- FLNA (filamin A)
- CRIM1 (cysteine rich transmembrane BMP regulator 1)
- DSCAM (DS cell adhesion molecule)
- PPP6R3 (protein phosphatase 6 regulatory subunit 3)
- HUWE1 (HECT, UBA and WWE domain containing E3 ubiquitin protein ligase 1)
- HIVEP2 (HIVEP zinc finger 2)
- SERINC3 (serine incorporator 3)
- KDM3A (lysine demethylase 3A)
- P4HB (prolyl 4-hydroxylase subunit beta)
- MGAT5 (alpha-1,6-mannosylglycoprotein 6-beta-N-acetylglucosaminyltransferase)
- PACS1 (phosphofurin acidic cluster sorting protein 1)
- PTEN (phosphatase and tensin homolog)
- MYL6 (myosin light chain 6)
- PPP1R12A (protein phosphatase 1 regulatory subunit 12A)
- KDM2A (lysine demethylase 2A)
- HDLBP (high density lipoprotein binding protein)
- SPTAN1 (spectrin alpha, non-erythrocytic 1)
- ARL6IP1 (ARL6 interacting reticulophagy regulator 1)
- AFDN (afadin, adherens junction formation factor)
- MCL1 (MCL1 apoptosis regulator, BCL2 family member)
- DYNC1H1 (dynein cytoplasmic 1 heavy chain 1)
- SLC1A5 (solute carrier family 1 member 5)
- FLNB (filamin B)
- MYH9 (myosin heavy chain 9)
- CTBP2 (C-terminal binding protein 2)
- GIGYF2 (GRB10 interacting GYF protein 2)
- ACTN1 (actinin alpha 1)
- DOCK5 (dedicator of cytokinesis 5)
- ABL2 (ABL proto-oncogene 2, non-receptor tyrosine kinase)
- RPS13 (ribosomal protein S13)

Decreased expression (100):
FTH1, RPL35A, YWHAZ, PPDPF, KRT18, MAML2, RPS6, KRT8, H1-0, PTMA, MKI67, B4GALT5, B2M, DCBLD2, MACC1, CST3, SDK1, TMSB4X, KPNB1, CCND1, RPS21, TMEM123, GAPDH, TXNIP, CD46,
RAD21, RPLP1, CTNNA2, ATP1A4, KDM7A, CBX3, NDFIP1, SLC20A1, SEMA3B, HSPA5, SLC38A1, MATR3, ZNF292, KRT19, VOPP1, SOX4, ZNRF3, SERPINE2, ITGB4, STAT1, S100A6, BSG, BHLHE40, HSPD1, KMT2E,
CDCP1, FAM3C, ELF3, PIK3CB, IRF2BP2, HNRNPU, GPSM2, IFIH1, PTBP3, GNAS, ARL4C, SNRK, CENPF, USP3, CD74, RPL12, UGCG, YWHAB, GPRC5A, EHF, PGK1, RPS11, SETD5, CD2AP, HEPHL1,
KLF10, TAF7, APCDD1, MXD1, EDAR, VSNL1, SYK, SCG2, ATP5F1E, ZFR, PHLDB2, PERP, CPLX2, SYNE2, ADAR, TUBB, PARD6B, HNRNPD, RNF43, BZW1, OGFR, PKP4, TSC22D2, STT3B, YWHAQ
